Gene set: LJP006 HA1E 24H-PI-103-0.12
Species: Homo sapiens
Database: Enrichr library LINCS L1000 Chem Pert
Set type: genes differentially expressed after treatment with a drug or compound
Resource: https://clue.io/

Up-regulated or higher (90):
- IER5 (immediate early response 5)
- RIPOR2 (RHO family interacting cell polarization regulator 2)
- TFPI2 (tissue factor pathway inhibitor 2)
- SERPINF1 (serpin family F member 1)
- ECM1 (extracellular matrix protein 1)
- WDTC1 (WD and tetratricopeptide repeats 1)
- SPINK4 (serine peptidase inhibitor Kazal type 4)
- NT5E (5'-nucleotidase ecto)
- BEX4 (brain expressed X-linked 4)
- GREM1 (gremlin 1, DAN family BMP antagonist)
- GJA1 (gap junction protein alpha 1)
- ATP2A3 (ATPase sarcoplasmic/endoplasmic reticulum Ca2+ transporting 3)
- KCNJ2 (potassium inwardly rectifying channel subfamily J member 2)
- SEMA5A (semaphorin 5A)
- SPARC (secreted protein acidic and cysteine rich)
- CD55 (CD55 molecule (Cromer blood group))
- ARID5B (AT-rich interaction domain 5B)
- MAFF (MAF bZIP transcription factor F)
- DUSP6 (dual specificity phosphatase 6)
- GPNMB (glycoprotein nmb)
- H1-10 (H1.10 linker histone)
- MTCL1 (microtubule crosslinking factor 1)
- ACTA2 (actin alpha 2, smooth muscle)
- S100A8 (S100 calcium binding protein A8)
- TRIM2 (tripartite motif containing 2)
- ARNT2 (aryl hydrocarbon receptor nuclear translocator 2)
- EDN1 (endothelin 1)
- AEBP1 (AE binding protein 1)
- PLA2G4A (phospholipase A2 group IVA)
- CDKN1A (cyclin dependent kinase inhibitor 1A)
- PXDN (peroxidasin)
- CA2 (carbonic anhydrase 2)
- CEMIP (cell migration inducing hyaluronidase 1)
- CHST1 (carbohydrate sulfotransferase 1)
- UBE2I (ubiquitin conjugating enzyme E2 I)
- ATP9A (ATPase phospholipid transporting 9A)
- SYNE2 (spectrin repeat containing nuclear envelope protein 2)
- SULF1 (sulfatase 1)
- PBXIP1 (PBX homeobox interacting protein 1)
- SFRP4 (secreted frizzled related protein 4)
- ORC1 (origin recognition complex subunit 1)
- APOD (apolipoprotein D)
- ABHD4 (abhydrolase domain containing 4, N-acyl phospholipase B)
- SALL2 (spalt like transcription factor 2)
- RTN1 (reticulon 1)
- ADGRG6 (adhesion G protein-coupled receptor G6)
- PRKAR2B (protein kinase cAMP-dependent type II regulatory subunit beta)
- GBP2 (guanylate binding protein 2)
- SPRY2 (sprouty RTK signaling antagonist 2)
- TGIF1 (TGFB induced factor homeobox 1)
- DST (dystonin)
- NOP53 (NOP53 ribosome biogenesis factor)
- WEE1 (WEE1 G2 checkpoint kinase)
- MMP2 (matrix metallopeptidase 2)
- ETHE1 (ETHE1 persulfide dioxygenase)
- ACKR4 (atypical chemokine receptor 4)
- TNFSF10 (TNF superfamily member 10)
- FILIP1L (filamin A interacting protein 1 like)
- GSDMB (gasdermin B)
- RGCC (regulator of cell cycle)
- LCK (LCK proto-oncogene, Src family tyrosine kinase)
- N4BP2L1 (NEDD4 binding protein 2 like 1)
- MMP11 (matrix metallopeptidase 11)
- TMSB15A (thymosin beta 15A)
- CRYBG1 (crystallin beta-gamma domain containing 1)
- DCN (decorin)
- TCEA2 (transcription elongation factor A2)
- CXADR (CXADR cell adhesion molecule)
- CEBPD (CCAAT enhancer binding protein delta)
- TRIB2 (tribbles pseudokinase 2)
- CTSK (cathepsin K)
- ANXA1 (annexin A1)
- CHN1 (chimerin 1)
- HSPA2 (heat shock protein family A (Hsp70) member 2)
- TXNIP (thioredoxin interacting protein)
- LAMA4 (laminin subunit alpha 4)
- XIST (X inactive specific transcript)
- STON1 (stonin 1)
- FBLN1 (fibulin 1)
- C14orf132 (chromosome 14 open reading frame 132)
- IKBKB (inhibitor of nuclear factor kappa B kinase subunit beta)
- SWAP70 (switching B cell complex subunit SWAP70)
- TIMP3 (TIMP metallopeptidase inhibitor 3)
- CPE (carboxypeptidase E)
- IRS2 (insulin receptor substrate 2)
- PLAU (plasminogen activator, urokinase)
- EIF5A (eukaryotic translation initiation factor 5A)
- SATB1 (SATB homeobox 1)
- ADA2 (adenosine deaminase 2)
- RARRES2 (retinoic acid receptor responder 2)

Down-regulated or lower (76):
IFI44, KDELR3, ENO1, MLLT11, DDIT4, NME1, PGM1, CA12, KIF20A, SRPRB, SORD, APOA2, FKBP14, ATP1B1, NFATC3, SERBP1, CD24, AK4, ME1, AKAP12, FAM30A, PIR, PNP, ABAT, REEP5,
IFI44L, GPI, PAX8, FAH, SSR1, P4HA2, ISG15, MAGEA6, ALDOA, SLC16A3, BHLHE40, GCLM, LOX, NPR3, SCARB1, PSPH, BAG2, IFIT1, STC2, JPT1, NFIL3, VDAC1, EIF5, CDH2, PGK1,
FAM162A, TFRC, SERPINE2, NRIP1, ALDOC, PITX1, PLOD2, PCOLCE2, IGFBP3, PSMG1, BNIP3, TNFAIP3, EIF5A, PDK3, PFN2, ADGRG1, PRDX4, MAGEA3, ACOT9, HMOX1, SPATS2L, SLC39A14, S100A2, SLPI, FAM216A,
PDZK1
